Normal Associated Oral Fibrolasts GSE135975 1
Homo sapiens, Enrichr library RNAseq Automatic GEO Signatures Human

Study: GSE135975
Set type: genes differentially expressed between conditions of a GEO RNA-seq study

Up-regulated or higher (249):
SPARC, FGFRL1, TMEM231, TRABD2B, DUXAP9, NTN4, NBEAP3, RP11-219A15.1, FGF14, TTC3P1, DHRS4L2, GMNC, VCAN, GOLM2, EDEM3, BLTP2, ABCA2, RNF103, EML1, SRXN1, AC012314.4, SLC30A7, TMEM237, RPL23AP49, CCDC71L,
ADIPOR1, GLIS1, SFRP1, DCAF12, NDRG1, ASAP2, KIAA0040, FAXC, FST, PPM1A, CYTH3, SEL1L, PCSK5, MPDZ, FAM20A, RIMS3, GTF2IP4, IGFBP7, GDI1, PDE1C, AL589743.1, CYB561, BLTP3A, IGFBP2, CCDC81,
UNC119B, PDE9A, TMEM121, DAG1, HSD17B12, LAMP5, CXXC5, KDM7A, DNAJC1, GPC6, GPC4, CREG1, IRX3, LRP6, FZD4, FOXK1, IGIP, RP11-632K20.7, TEKT4P2, PDGFRA, BPNT2, ZNF664, KDM5A, PARM1, LRRC3,
MYOM2, CLUHP10, ATP6V0A2, ATXN1, CTHRC1, RPS6KA2, CEP97, HBP1, IDS, FBN1, FAM27B, DUXAP8, MEX3C, MEGF8, ITGAV, SKOR2, PTAR1, NOTCH2, AMFR, ABCA1, ETNK2, KIF3B, SLC1A4, ARSB, NMNAT3,
RCN2, SKIL, ITGB5, APBA2, SLC1A1, TMEM117, MAN1A2, SDC2, AC145212.2, LRP5, ITM2B, EYA4, ETV4, AC012314.3, STAMBP, GOLIM4, LAMA1, PDZD8, EIF4EBP2, PLEKHA3, LRRK2, PLPP4, FN1, RP11-798K23.5, TCTN2,
ZDHHC20, TCAF1P1, GTF2IP1, SUN1, EFCAB7, EPPK1, CCDC144BP, RP11-75L1.2, GINM1, AC012314.6, DPY19L1, SERPINE2, MXRA7, AC108938.5, PAPPA, AC240274.1, WRN, ZNF423, TTC23, LGMN, CMTM4, PLAC9, SARAF, CCPG1, IFNGR2,
ERLEC1, IGFBP3, ARSG, LOXL3, MAP1B, HLTF, ZFHX3, CYRIA, CPZ, AC012314.5, ATRN, NREP, ZNF280B, AKT3, HLA-A, TMEM9, KIAA0232, NEXN, APOB, ZNF503, COL1A1, TXNIP, PPM1B, NUB1, SRGAP2B,
DUX4L26, APLP1, ENAH, GJA3, PYGB, HLA-K, SHROOM4, TOR1B, RPS6KB1, LEPROTL1, INHBA, PURA, HYOU1, TLR1, CPD, SORCS2, LA16C-60H5.7, C1QL3, ANKH, ACTN4, TSPAN33, TUBB2B, PTGFRN, TMX4, OSGIN2,
SLC7A7, TCAF1, AGAP7P, GJA1, IGSF3, PTPRG, SLC71A2, TCTN1, HSPG2, TXNRD1, CITED4, ANG, CASTOR2, CPE, MAP2K4, ITGBL1, ZIC5, TSPAN3, DIO2, PLCB4, CCN2, MIB1, AC245100.1, PAWR, SLC16A6,
AC012314.1, NFIB, SLC38A2, MBNL2, SPOCK1, DHRS4, PTH1R, SLC7A11, SATB2, CCSAP, POU3F3, GLG1, XYLT1, AC012314.2, MAFG, SULF2, USP9X, SLC2A13, ACAA2, GPR137B, PIERCE2, RUSC2, FAM20B, PHLDB1

Down-regulated or lower (250):
NFKBID PLEKHM1 AGKP1 OR2A9P PLPP2 PHYHD1 STAP2 SCN1A LILRB3 KCNJ1 SSTR1 CCNYL2 TBC1D3L FRA10AC1 CD36 WASHC2A MTMR10 CTD-2370N5.3 WNT9B MMP16 TACR3 NSMAF SP9 NR3C2 KIFC2
WDR17 ZNF702P TBCK CSPG4P10 RNF224 HOXA10 RIPK3 SLC25A34 TMEM191C RNASEH2CP1 ASIC1 FOXL2NB BCL11A NICN1 CSF2RA ZNF587 TBX5 STAG3L3 OR2A1 TSPAN10 PI4KAP1 CNTNAP1 DLK2 FABP4 TMEFF1
VNN1 HSD3B7 AC010287.1 WDR97 CTD-2331H12.8 PCYT2 CNKSR2 P2RX4 CCDC78 SPHKAP BLOC1S5-TXNDC5 RP11-188C12.2 SPRN ZNF296 CTC-429P9.4 GRAMD1B SPEF2 RP11-313J2.1 RPL17-C18orf32 PSTPIP2 EBP FASN ZNF100 HSF4 BST2
DUSP5P1 ADCY4 HOXB2 RBM47 CDKL2 XX-FW81066F1.2 PPM1J SYPL2 AC073052.1 SAMD12 COL27A1 ADAT3 HNRNPA1P10 RP11-500M8.7 GYPE RP11-452K12.6 BMS1P4 NOTO S100A3 RP11-288H12.3 FAM86C2P SRY TENM2 CKMT2 MLLT10
ALDOC PSG6 RP11-709A23.2 C1QTNF12 SHOX IRX1 ZNF793 CD209 OR7E12P GUCY1B1 PON3 C12orf76 BCRP2 MISFA CCDC9B RP13-104F24.1 NMRK1 B3GALT1 PGS1 MYOT SCIN TBX18 POU2F2 FER1L4 PSG7
ARVCF SH2D6 RP11-578F21.6 ZNF354B ITPKB CEACAMP7 ZNF883 AK4P1 DPH1 ACAD10 PFKFB3 TRHDE ZNF506 AGER BMS1P17 PRIM2 CADPS FAM131C NEIL1 ANKRD36 ZNF536 KCNJ5-AS1 TNNC1 RP11-927P21.5 MVK
EPB41L4A TLDC2 LCE2A C4orf36 RPS9 ACVRL1 RP11-673E1.3 RP11-252A24.2 PKD1L2 CARS2 PPP2R3B TAS1R1 UBE2D3P3 ACP5 HOXA11 HMGB3P9 ADGRG6 RP11-108K14.8 SNX8 SIRAL2 EFHB ANKRD36B CBARP MAPK8IP2 RP11-55J15.2
STX4 ACTBP7 IRX2 DDO TEX29 P2RY8 MCOLN3 ZNF274 NR1H3 KCNS1 ATP6V0E1P1 CRHR2 FOXL2 NBEAL2 RP11-288K12.1 WASHC2C SOX6 F2RL3 AL078584.1 NUP210L FAM90A20 GSG1 FN3K C15orf62 PABPC1P11
CCDC28B NCAM2 RP13-104F24.3 DENND1A RTL1 PIGY TMEM25 IFFO1 C16orf95 XXBAC-BPG246D15.9 SLC68A1 ODAD3 RPIAP1 DNAJC17 TMEM255B CLCN6 MTHFR OPHN1 GSTO2 IRX2-DT RP11-43F13.1 HAGHL HOXA13 TBX15 HOXB3
KRT18P5 CARM1 PRXL2C TBX1 SNCG RP11-404P21.9 LRP5L C1QTNF9 IL17RA DZIP3 TSSC2 HSD17B14 BATF2 SLITRK1 FOLR1 IAPP RUFY3 ZMYM3 SLC50A1 NFKB2 NLRC5 TEX10 CYP2A7 CENATAC PLEKHM1P1
